Organism: Rattus norvegicus
Source: Enrichr library DrugMatrix
Set type: genes differentially expressed in rat or human cells and tissues after a compound
Resource: https://ntp.niehs.nih.gov/drugmatrix/

Up-regulated or higher (295):
A2m, Aatf, Abcc2, Abcf1, Abcf2, Abhd2, Acaa2, Acox1, Acy1, Adh1c, Adi1, Adm, Adprs, Afg3l2, Akap17a, Akr1a1, Alg10, Anapc11, Anapc15, Anxa5, Ap1ar, Ap2m1, Apoe, Arfgap3, Arih1,
Arl8b, Asns, Atf3, Atg101, Atosb, Atp1b3, Atp6ap2, Atp6v0b, Atp6v1a, Atp6v1c1, Atp6v1h, Azi2, B3GNT1, Bag3, Bckdhb, Birc2, Brd2, Bri3, Btg2, Btg3, Bzw1, Canx, Casp7, Cc2d1b, Ccdc22,
Ccdc86, Ccng1, Cd63, Cdk20, Cdkn1a, Chac1, Chchd4, Chkb, Chordc1, Cisd1, Cisd3, Cnppd1, Commd6, Commd8, Cox17, Cox5a, Cpeb4, Creg1, Creld2, Cstb, Ctsd, Ctsl, Cxcl10, Degs1, Dennd5a,
Dgat2, Dnajb9, Dnajc3, Dnase2b, Dohh, Dot1l, Dpm2, Dusp5, Dynll2, Eef1b2, Eif2s1, Eif2s2, Eif3g, Eif4ebp1, Emc3, Entpd2, Erlin1, Etf1, Fbxo6, Fkbp1a, Fosl1, Fth1, G6pd, Gadd45a, Gars1,
Gclm, Gdf15, Glmp, Glod5, Golga4, Gpnmb, Grhpr, Grn, Gspt1, Gsr, Gsta2, Gstp1, Gtpbp2, Hadhb, Haus8, Hbs1l, Herpud1, Hif1a, Hip1r, Hmga2, Hmox1, Hsd3b7, Hspa5, Hspa8, Hspb8,
Hspe1, Ifit3, Ifrd1, Ifrd2, Impact, Isg20l1, Itpkc, Jtb, Kansl2, Kcna2, Kctd6, Lamtor1, Lamtor3, Lars1, Ldha, Litaf, Lmbrd1, LOC103690178, Lrrfip2, Ltv1, Lyar, Lypla1, Maml3, Manf, Map2k1,
Map4k4, Mapk6, Mat2b, Mettl16, Mgmt, Mrps18b, Mrto4, Msmo1, Mthfd2, Mtor, Ndel1, Ndrg1, Nedd4l, Nme6, Nol8, Nop58, Npc2, Npm1, Ntmt1, Nudc, Nup153, Nup54, Oasl, Odc1, Osbp,
Oser1, Osgin1, Pacc1, Pcna, Pdcd2, Pdia4, Pdk4, Pdrg1, Pelo, Pgap6, Phlda1, Pip4k2c, Pip4p1, Plin3, Plpp5, Pmm2, Pnpla2, Polr3d, Popdc2, Ppm1b, Ppp1r15a, Ppp1r3c, Prdx1, Psat1, Pum3,
R3hdm1, Rab11a, Rab11fip5, Rab21, Ran, Rassf5, Rbpms2, RGD1563521, RGD1565157, Rheb, Rnasek, Rnf185, Rnh1, Rpl10, Rps11, Rps17, Rps3a, Rps8, Rrp7a, Rsad2, Rsbn1l, Sars1, Scmh1, Scnm1, Sdf2l1,
Sec22b, Secisbp2l, Serpina3c, Sertad1, Skap2, Slc16a1, Slc16a6, Slc20a1, Slc25a33, Slc38a2, Slc3a2, Slc48a1, Slc6a9, Slc7a5, Smad4, Smad5, Smim14, Specc1l, Spsb1, Srxn1, Stk10, Stmn1, Taf6l, Taldo1, Tars1,
Tatdn2, Tbce, Tcp1, Tecpr1, Tmbim6, Tmem222, Tnfrsf12a, Tollip, Trir, Trnt1, Ttc1, Txndc12, Txnl4b, Uap1l1, Ube2b, Ube2f, Ube2g2, Ubqln1, Ugdh, Usf2, Uso1, Vac14, Vdac2, Vps11, Vps26a,
Wars1, Wdr12, Wdr45, Wdr5, Wipi2, Wnk1, Xpo1, Yae1, Yars1, Ybx1, Ybx3, Yju2b, Ywhag, Zc3h10, Zfand2b, Zfp330, Zfp36, Zfp598, Zswim8, Zwint

Down-regulated or lower (305):
Btf3 Arl6ip5 St3gal6 Cyp2c6 Copz1 Mif Itm2c Tmem205 Tm4sf4 Akr7a3 Churc1 Vps9d1 Bnip3l Selenop Sod1 Pdia3 Palm2akap2 Slc22a1 Gc Kdelr1 Tmem14c Tmed10 Cyp3a23-3a1 Cxcl9 Psme1
Mgst1 Myh9 Gbe1 Pfdn1 Urah Cideb Lsr Tmem223 Cdc42 Psme2 Ccni Ilk Rps15 Pdlim1 Mpc1 Snrpel1 Uqcrc2 Rpl10a Hp Cxcl1 Gstm1 Ptpn21 Dio3 Znrf1 Lamp1
Cyp3a18 Pnp Pts Gnb1 Arhgap8 Sec11a Tubb4b Hmgn1 Tagln2 Mrps33 Col18a1 F5 Myadm Pkp2 Ahcy Klf6 Pgrmc1 Calm3 Cyp2c22 Atp5pb Cyp2e1 Atp5mc2 C13h1orf115 Depp1 Apoa5
Zfp36l1 Tmem50a Tubb5 Serping1 Trak2 Cr1l Pcbp1 Tspan3 Selenow Vtn Lurap1l Ldhal1 Apoa1 Plbd2 Rpl12 Glul Orm1 Psma4 Nedd8 Psmb10 Cavin3 Coa5 Plcg1 Smpd1 Ndufa5
Rnpep Actl6a Rbp1 Ethe1 Swi5 Rraga Ugp2 Pon1 Apoa2 C9 Lcn2 Spp2 Hmgn3 Tmed9 Auh Cxxc5 Eif4g2 Rab17 Rnase4 Serpina3n Azgp1 Nipsnap3a Egln1 Hprt1 Cp
Aldh3a2 Sptbn1 Cyb5a Clu Mxd4 Stat3 Ppp2r1b Stradb Lhpp Calm2 Ndufb5 Babam2 Ccn2 Ephx1 Slc22a18 Tes Ninj1 F10 LOC120101643 Pnrc1 Ndufb10 Vmp1 Atp5f1a Gda Usp5
Psmc1 Phb2 Tpm4 Pttg1ip Tceal9 Apoc1 Itih3 Ube2l6 Cxcl16 Dstn Slc25a3 Sox4 Ube2r2 Fabp1 Egln3 Mal2 Lamp2 Sdhb Tpt1 Prelid1 Enc1 Atp5mc3 Kat2b Acta2 Hadh
Havcr1 Rpsa Nme3 Pah Ccl2 Tst Serpina10 Tsc22d1 Nsdhl Rps20 Cpb2 Wbp1l C2 Psma1 Atp5f1c Ubl3 Acta1 Nedd4 Comt Rarres2 Csrp1 Micos10 Itih4 Carhsp1 Irf7
Tomm22 Khk Irf1 Asgr1 Rbis Cpne3 RGD1564906 RGD1561181 Insig2 Mrfap1 Txn1 Psmb3 Arf4 Plaat3 Net1 Nlgn2 Adtrp Mfge8 Rps19 Selenof Anp32a Hnrnpm Dnpep Hnrnpk Xpo7
Wdr1 Srd5a1 Higd2a Rpl6 Ptgr1 Wfdc2 Agrn Furin Sh3bgr Emc10 Selenbp1 Serpinb9 Fam162a Eif4e2 Gypc Rtl8a Pigr Flna Eif5 Hikeshi Pawr Oxa1l Pkig Ei24 Ostf1
Tram1 UGT1A6 Rnls Ppp2cb Slc40a1 Cd14 Fads1 Irf2bpl Psmc2 Sod2 Rbbp7 Tmem176a S100a16 P4hb Cdh1 Rpl39 Alad Snw1 Pgam1 Pgk1 Tagln Sorbs2 Slc4a4 Cnp Btbd2
Cldn3 Rhoc Dynll1 Cd276 Tgm2 Gstt3 Pdk1 Ppfibp1 Apcs Cops9 Ndufa3 Avpr1a Atp5mc1 Wdr83os Uqcrh Mtarc2 Ca3 Psmb9 Ndufb8 Stap2 Slc16a3 Stmp1 Plat Atp5f1d Hnrnpa1
LOC100125365 Tbca Mrpl43 LOC685548 Ak3

Set: Pantoprazole-650 uM in DMSO-Rat-Primary rat hepatocytes-1d
